Organism: Homo sapiens
Source: Harmonizome dataset CMAP Signatures of Differentially Expressed Genes for Small Molecules
Set type: small molecule perturbation
Association: gene-small molecule associations by differential expression of gene following small molecule perturbation
Measurement: gene expression by microarray

Increased expression (99):
- DOCK6 (dedicator of cytokinesis 6)
- ADGRG1 (adhesion G protein-coupled receptor G1)
- ACACB (acetyl-CoA carboxylase beta)
- OGA (O-GlcNAcase)
- SLC30A3 (solute carrier family 30 member 3)
- ARID4B (AT-rich interaction domain 4B)
- GABBR1 (gamma-aminobutyric acid type B receptor subunit 1)
- IFNA14 (interferon alpha 14)
- SWAP70 (switching B cell complex subunit SWAP70)
- PIK3IP1 (phosphoinositide-3-kinase interacting protein 1)
- SNX29 (sorting nexin 29)
- NR2E3 (nuclear receptor subfamily 2 group E member 3)
- LRCH4 (leucine rich repeats and calponin homology domain containing 4)
- DGAT1 (diacylglycerol O-acyltransferase 1)
- MED18 (mediator complex subunit 18)
- ABI2 (abl interactor 2)
- SIRPG (signal regulatory protein gamma)
- NOTCH3 (notch receptor 3)
- STS (steroid sulfatase)
- PRB1 (proline rich protein BstNI subfamily 1)
- CTIF (cap binding complex dependent translation initiation factor)
- KCNJ10 (potassium inwardly rectifying channel subfamily J member 10)
- SLC10A1 (solute carrier family 10 member 1)
- KLRF1 (killer cell lectin like receptor F1)
- TBX6 (T-box transcription factor 6)
- MLXIPL (MLX interacting protein like)
- GPATCH4 (G-patch domain containing 4 (gene/pseudogene))
- AQP3 (aquaporin 3 (Gill blood group))
- EPYC (epiphycan)
- WIPI2 (WD repeat domain, phosphoinositide interacting 2)
- DVL2 (dishevelled segment polarity protein 2)
- CFDP1 (chromatin remodeling protein CFDP1)
- CD300C (CD300c molecule)
- TMEM63A (transmembrane protein 63A)
- IFI6 (interferon alpha inducible protein 6)
- TNFSF18 (TNF superfamily member 18)
- ST6GAL1 (ST6 beta-galactoside alpha-2,6-sialyltransferase 1)
- UBR4 (ubiquitin protein ligase E3 component n-recognin 4)
- CLEC7A (C-type lectin domain containing 7A)
- OMD (osteomodulin)
- UBR2 (ubiquitin protein ligase E3 component n-recognin 2)
- MCTP1 (multiple C2 and transmembrane domain containing 1)
- KLF6 (KLF transcription factor 6)
- SLC17A7 (solute carrier family 17 member 7)
- ADAMDEC1 (ADAM like decysin 1)
- ELL2 (elongation factor for RNA polymerase II 2)
- NDUFA2 (NADH:ubiquinone oxidoreductase subunit A2)
- IQCC (IQ motif containing C)
- URB1 (URB1 ribosome biogenesis factor)
- DRP2 (dystrophin related protein 2)
- ADGRA2 (adhesion G protein-coupled receptor A2)
- KIR2DS1 (killer cell immunoglobulin like receptor, two Ig domains and short cytoplasmic tail 1)
- KRT9 (keratin 9)
- DYM (dymeclin)
- AQP7 (aquaporin 7)
- IFIT1 (interferon induced protein with tetratricopeptide repeats 1)
- PTGDS (prostaglandin D2 synthase)
- PTPN1 (protein tyrosine phosphatase non-receptor type 1)
- OPRPN (opiorphin prepropeptide)
- CFLAR (CASP8 and FADD like apoptosis regulator)
- AGAP2 (ArfGAP with GTPase domain, ankyrin repeat and PH domain 2)
- STAC (SH3 and cysteine rich domain)
- RNF125 (ring finger protein 125)
- HPGD (15-hydroxyprostaglandin dehydrogenase)
- WIPF1 (WAS/WASL interacting protein family member 1)
- GABRB2 (gamma-aminobutyric acid type A receptor subunit beta2)
- CATSPERB (catsper channel auxiliary subunit beta)
- XRCC2 (X-ray repair cross complementing 2)
- SLC6A13 (solute carrier family 6 member 13)
- FLOT1 (flotillin 1)
- LRRC37A3 (leucine rich repeat containing 37 member A3)
- CYTH1 (cytohesin 1)
- FABP3 (fatty acid binding protein 3)
- OR2F2 (olfactory receptor family 2 subfamily F member 2)
- SPAG8 (sperm associated antigen 8)
- FCMR (Fc mu receptor)
- JAM3 (junctional adhesion molecule 3)
- TRIM10 (tripartite motif containing 10)
- RYR3 (ryanodine receptor 3)
- EVA1B (eva-1 homolog B)
- EDA (ectodysplasin A)
- CLCN6 (Cl-/H+ antiporter 6)
- CPN2 (carboxypeptidase N subunit 2)
- AGT (angiotensinogen)
- GDPD2 (glycerophosphodiester phosphodiesterase domain containing 2)
- SP100 (SP100 nuclear body protein)
- CACNA1I (calcium voltage-gated channel subunit alpha1 I)
- PDLIM3 (PDZ and LIM domain 3)
- MCPH1 (microcephalin 1)
- MALL (mal, T cell differentiation protein like)
- CD209 (CD209 molecule)
- ABCC3 (ATP binding cassette subfamily C member 3)
- CHGA (chromogranin A)
- KDM4B (lysine demethylase 4B)
- CRHR2 (corticotropin releasing hormone receptor 2)
- ZNF518A (zinc finger protein 518A)
- NPR2 (natriuretic peptide receptor 2)
- PODNL1 (podocan like 1)
- IL36G (interleukin 36 gamma)

Decreased expression (100):
ADAMTS12, ADAP2, ALPK1, AP1S1, ARHGDIB, ART1, ATG10, B3GNT4, BAHCC1, BMP4, C1orf21, C6orf47, CAMK4, CD8A, CDK18, CENPO, CGA, CHST8, CIDEC, CLCF1, CLEC4E, COQ8B, CPB1, CPB2, CPSF7,
CRMP1, CRY2, DBF4B, DCAF4, DHX35, DNASE1L3, DSPP, ELSPBP1, FAM120C, FAM53B, FBRS, FOXC1, FRMD1, GATA4, GFI1, GPRASP1, HAAO, HMOX1, HOXB2, HOXC8, HROB, HTR1E, IGFBP6, IL4R, ITGA3,
KCNIP1, KIT, LATS1, LHX6, LRP5, MAB21L4, MADCAM1, MBNL3, MC1R, MINAR1, MOB3B, MTCP1, NEUROD4, NME5, NOS1AP, NRSN2, NSUN6, NUDT18, ODAD2, PEX26, PIGN, PIM1, PLA2G4C, POLM, POMT2,
PPP2R3B, PRELID3A, PSG4, PYCR3, ROBO3, SCG2, SCML2, SELL, SERPINF1, SLC34A2, SLC52A1, SMPD2, STIM1, STK16, TEDC2, TH, THRAP3, TICAM1, TMCC2, TMEM158, UBQLN4, VWA1, WFDC2, ZNF329, ZNF532

Set: cinchocaine-4149
